Up-regulated Genes In Cerebellum Of Dox Treated FRDAkd Vs WT Mice At 16 Wk GSE98790
Homo sapiens, Enrichr library HDSigDB Human 2021

Study: GSE98790
Set type: gene signatures collected for Huntington's disease research
Resource: https://www.hdinhd.org/

Genes (19):
- SLC38A5 (solute carrier family 38 member 5)
- MAPK12 (mitogen-activated protein kinase 12)
- AIF1 (allograft inflammatory factor 1)
- FXYD6P3 (FXYD domain containing ion transport regulator 6 pseudogene 3)
- ALDH1L1 (aldehyde dehydrogenase 1 family member L1)
- COL23A1 (collagen type XXIII alpha 1 chain)
- TIMMDC1 (translocase of inner mitochondrial membrane domain containing 1)
- RPRML (reprimo like)
- RBM3 (RNA binding motif protein 3)
- GGACT (gamma-glutamylamine cyclotransferase)
- OLFML1 (olfactomedin like 1)
- CCL2 (C-C motif chemokine ligand 2)
- CCL8 (C-C motif chemokine ligand 8)
- CASP1 (caspase 1)
- ALOXE3 (arachidonate epidermal lipoxygenase 3)
- FXYD6 (FXYD domain containing ion transport regulator 6)
- CYP7B1 (cytochrome P450 family 7 subfamily B member 1)
- UNC13D (unc-13 homolog D)
- CABP2 (calcium binding protein 2)
